Gene set: prdm1 21670299 e18dot5 small intestine lof mouse gpl6887 gse29658
Species: Mus musculus
Database: Enrichr library TF-LOF Expression from GEO
Study: GSE29658
Set type: genes differentially expressed after knockdown, knockout, mutation or overexpression of the named gene
Resource: http://www.ncbi.nlm.nih.gov/geo/

Up-regulated or higher (78):
- Acbd4 (acyl-Coenzyme A binding domain containing 4)
- Acot11 (acyl-CoA thioesterase 11)
- Aldh1a1 (aldehyde dehydrogenase family 1, subfamily A1)
- Aldoa (aldolase A, fructose-bisphosphate)
- Appl1 (adaptor protein, phosphotyrosine interaction, PH domain and leucine zipper containing 1)
- Aqp3 (aquaporin 3)
- Atp10b (ATPase, class V, type 10B)
- B4galt1 (UDP-Gal:betaGlcNAc beta 1,4- galactosyltransferase, polypeptide 1)
- Bag3 (BCL2-associated athanogene 3)
- Bcl11a (BCL11 transcription factor A)
- Bcl2l13 (BCL2 like 13)
- Bcl2l14 (BCL2 like 14)
- Cadps2 (Ca2+-dependent activator protein for secretion 2)
- Casz1 (castor zinc finger 1)
- Ccdc134 (coiled-coil domain containing 134)
- Ccl25 (C-C motif chemokine ligand 25)
- Cipc (CLOCK interacting protein, circadian)
- Cldn3 (claudin 3)
- Cox7a1 (cytochrome c oxidase subunit 7A1)
- Cyp27a1 (cytochrome P450, family 27, subfamily a, polypeptide 1)
- Cyp2d26 (cytochrome P450, family 2, subfamily d, polypeptide 26)
- Cyp4f40 (cytochrome P450, family 4, subfamily f, polypeptide 40)
- Cyp4v3 (cytochrome P450, family 4, subfamily v, polypeptide 3)
- Ddc (dopa decarboxylase)
- Dpep1 (dipeptidase 1)
- Dus2 (dihydrouridine synthase 2)
- Fbxl6 (F-box and leucine-rich repeat protein 6)
- Fgfbp1 (fibroblast growth factor binding protein 1)
- Fut8 (fucosyltransferase 8)
- Gdpd2 (glycerophosphodiester phosphodiesterase domain containing 2)
- Glud1 (glutamate dehydrogenase 1)
- Gsta1 (glutathione S-transferase, alpha 1 (Ya))
- Gsta4 (glutathione S-transferase, alpha 4)
- Hpgd (hydroxyprostaglandin dehydrogenase 15 (NAD))
- Il15 (interleukin 15)
- Il33 (interleukin 33)
- Krt19 (keratin 19)
- Krt20 (keratin 20)
- Lmna (lamin A)
- Lrfn3 (leucine rich repeat and fibronectin type III domain containing 3)
- Lypd8l (LY6/PLAUR domain containing 8 like)
- Mical1 (microtubule associated monooxygenase, calponin and LIM domain containing 1)
- Miga2 (mitoguardin 2)
- Ms4a18 (membrane-spanning 4-domains, subfamily A, member 18)
- Mtch2 (mitochondrial carrier 2)
- Myo18b (myosin XVIIIb)
- Neurl3 (neuralized E3 ubiquitin protein ligase 3)
- Oxct1 (3-oxoacid CoA transferase 1)
- Oxld1 (oxidoreductase like domain containing 1)
- Pdha1 (pyruvate dehydrogenase E1 alpha 1)
- Pex11a (peroxisomal biogenesis factor 11 alpha)
- Pparg (peroxisome proliferator activated receptor gamma)
- Ppme1 (protein phosphatase methylesterase 1)
- Prdx1 (peroxiredoxin 1)
- Prxl2b (peroxiredoxin like 2B)
- Pter (phosphotriesterase related)
- Ptms (parathymosin)
- Rdh7 (retinol dehydrogenase 7)
- Retsat (retinol saturase (all trans retinol 13,14 reductase))
- Sdc1 (syndecan 1)
- Selenbp1 (selenium binding protein 1)
- Sh3bp2 (SH3-domain binding protein 2)
- Sh3bp5l (SH3 binding domain protein 5 like)
- Sis (sucrase isomaltase)
- Slc16a5 (solute carrier family 16 (monocarboxylic acid transporters), member 5)
- Slc1a1 (solute carrier family 1 (neuronal/epithelial high affinity glutamate transporter, system Xag), member 1)
- Slc25a24 (solute carrier family 25 (mitochondrial carrier, phosphate carrier), member 24)
- Slc35g1 (solute carrier family 35, member G1)
- Slc46a1 (solute carrier family 46, member 1)
- Slc5a4b (solute carrier family 5 (neutral amino acid transporters, system A), member 4b)
- Slc5a8 (solute carrier family 5 (iodide transporter), member 8)
- Spire2 (spire type actin nucleation factor 2)
- Srd5a1 (steroid 5 alpha-reductase 1)
- Tcea3 (transcription elongation factor A (SII), 3)
- Tinag (tubulointerstitial nephritis antigen)
- Tmem117 (transmembrane protein 117)
- Uck2 (uridine-cytidine kinase 2)
- Vstm5 (V-set and transmembrane domain containing 5)

Down-regulated or lower (155):
4930455G09Rik, AAdacl4fm3, Adora2b, Afm, AI317395, Ankrd54, Ap5z1, Apom, Aqp8, Arhgap44, Ass1, Atp6v0a1, Atp6v0d1, Atp6v1b2, Axl, Bcl6, Bglap3, Ccl24, Cd164, Cdkn1c, Cldn1, Clic6, Cln6, Cmtm8, Cotl1,
Cpm, Crcp, Csf1r, Ctsa, Ctsh, Ctsz, Cutal, Cysrt1, Dcun1d3, Dnah2, Dpp7, Endod1, Entpd7, Epb41l5, F10, F9, Fam167a, Fchsd2, Fermt1, Fga, Fndc5, Folr1, Gaa, Galns, Gba1,
Gga2, Gjb2, Glb1, Glmp, Gpx3, Gusb, H1f2, Hal, Hcls1, Hexa, Hgd, Hsd17b2, Hyal5, Il18, Il1a, Itgb6, Kbtbd13, Kbtbd7, Krt18, Krt23, Lacc1, Ldah, Lgmn, Lipf, Lrrn1,
Lztr1, Map3k8, Meltf, Mfge8, Mfsd1, Mogat1, Morf4l2, Mreg, Naga, Napa, Nceh1, Nhlrc3, Nol4l, Nox4, Ostm1, Padi1, Pcyox1, Pdzk1ip1, Per2, Pid1, Plin2, Pnpla7, Prcp, Prepl, Prkab1,
Prpf6, Prss8, Rab3il1, Rab42, Rabep1, Rapgef6, Rhpn2, Ros1, Sack1f, Scnn1a, Sel1l, Sema4a, Serpina3g, Sgsh, Sigirr, Sir2l1, Slc17a4, Slc34a3, Slc35c1, Slc37a2, Slc38a7, Slc46a3, Slc66a1, Slc7a9, Smap2,
Snhg12, Snx2, Snx8, Soat1, St3gal3, St3gal5, Stag3, Stard5, Steap2, Stk32b, Sun3, Tbc1d1, Tbcel, Tbx10, Tdrd6, Themis3, Tk2, Tmem268, Tmem54, Tmem9, Lcp1, Tpp1, Traf3ip2, Trf, Tspyl3,
Ulk3, Vars1, Vmp1, Zbtb5, Zfyve26
